Gene set: CPC006 SW620 6H-l-690,488-10.0
Species: Homo sapiens
Database: Enrichr library LINCS L1000 Chem Pert
Set type: genes differentially expressed after treatment with a drug or compound
Resource: https://clue.io/

Up-regulated or higher (98):
- ABCA4 (ATP binding cassette subfamily A member 4)
- ABHD4 (abhydrolase domain containing 4, N-acyl phospholipase B)
- ACTG1 (actin gamma 1)
- ADH5 (alcohol dehydrogenase 5 (class III), chi polypeptide)
- AKAP13 (A-kinase anchoring protein 13)
- ALDH9A1 (aldehyde dehydrogenase 9 family member A1)
- AP1M2 (adaptor related protein complex 1 subunit mu 2)
- APEH (acylaminoacyl-peptide hydrolase)
- AQP1 (aquaporin 1 (Colton blood group))
- ARHGAP11A (Rho GTPase activating protein 11A)
- ARPC2 (actin related protein 2/3 complex subunit 2)
- ARSD (arylsulfatase D)
- ASPN (asporin)
- ASRGL1 (asparaginase and isoaspartyl peptidase 1)
- ATG9A (autophagy related 9A)
- ATP6V0A1 (ATPase H+ transporting V0 subunit a1)
- ATP6V0E1 (ATPase H+ transporting V0 subunit e1)
- ATP6V1C1 (ATPase H+ transporting V1 subunit C1)
- ATRAID (all-trans retinoic acid induced differentiation factor)
- BBIP1 (BBSome interacting protein 1)
- BCKDHB (branched chain keto acid dehydrogenase E1 subunit beta)
- BCL6 (BCL6 transcription repressor)
- BMAL1 (basic helix-loop-helix ARNT like 1)
- C5 (complement C5)
- CALHM2 (calcium homeostasis modulator family member 2)
- CAPN10 (calpain 10)
- CASP2 (caspase 2)
- CAV2 (caveolin 2)
- CCDC106 (coiled-coil domain containing 106)
- CCHCR1 (coiled-coil alpha-helical rod protein 1)
- CCL25 (C-C motif chemokine ligand 25)
- CCR9 (C-C motif chemokine receptor 9)
- CD207 (CD207 molecule)
- CD8B (CD8 subunit beta)
- CDC45 (cell division cycle 45)
- CDH3 (cadherin 3)
- CEP76 (centrosomal protein 76)
- CHPF2 (chondroitin polymerizing factor 2)
- CHRNA3 (cholinergic receptor nicotinic alpha 3 subunit)
- CLOCK (clock circadian regulator)
- CMAS (cytidine monophosphate N-acetylneuraminic acid synthetase)
- CMPK1 (cytidine/uridine monophosphate kinase 1)
- CNTNAP2 (contactin associated protein 2)
- COCH (cochlin)
- COG7 (component of oligomeric golgi complex 7)
- COQ8A (coenzyme Q8A)
- CPD (carboxypeptidase D)
- CPNE3 (copine 3)
- CYLD (CYLD lysine 63 deubiquitinase)
- DICER1 (dicer 1, ribonuclease III)
- DLGAP4 (DLG associated protein 4)
- DOCK6 (dedicator of cytokinesis 6)
- DVL1 (dishevelled segment polarity protein 1)
- DYRK1B (dual specificity tyrosine phosphorylation regulated kinase 1B)
- ERG (ETS transcription factor ERG)
- EXT1 (exostosin glycosyltransferase 1)
- FAM149B1 (family with sequence similarity 149 member B1)
- FSCN1 (fascin actin-bundling protein 1)
- GJB3 (gap junction protein beta 3)
- GPC1 (glypican 1)
- HMOX1 (heme oxygenase 1)
- HNF4G (hepatocyte nuclear factor 4 gamma)
- HSD17B11 (hydroxysteroid 17-beta dehydrogenase 11)
- HSP90B1 (heat shock protein 90 beta family member 1)
- IGFBP1 (insulin like growth factor binding protein 1)
- IGHM (immunoglobulin heavy constant mu)
- ITGA4 (integrin subunit alpha 4)
- ITPR1 (inositol 1,4,5-trisphosphate receptor type 1)
- JPT2 (Jupiter microtubule associated homolog 2)
- KRIT1 (KRIT1 ankyrin repeat containing)
- LBR (lamin B receptor)
- LDLRAP1 (low density lipoprotein receptor adaptor protein 1)
- LHCGR (luteinizing hormone/choriogonadotropin receptor)
- LLPH (LLP homolog, long-term synaptic facilitation factor)
- LONP2 (lon peptidase 2, peroxisomal)
- MELK (maternal embryonic leucine zipper kinase)
- MRPS16 (mitochondrial ribosomal protein S16)
- NOP16 (NOP16 nucleolar protein)
- NPHP4 (nephrocystin 4)
- NPRL2 (NPR2 like, GATOR1 complex subunit)
- NR3C1 (nuclear receptor subfamily 3 group C member 1)
- NRTN (neurturin)
- PCDH7 (protocadherin 7)
- PDGFRA (platelet derived growth factor receptor alpha)
- PHGDH (phosphoglycerate dehydrogenase)
- PIN1 (peptidylprolyl cis/trans isomerase, NIMA-interacting 1)
- PLCE1 (phospholipase C epsilon 1)
- PPP1R14B (protein phosphatase 1 regulatory inhibitor subunit 14B)
- PROM1 (prominin 1)
- PTMA (prothymosin alpha)
- PTN (pleiotrophin)
- RAB11B (RAB11B, member RAS oncogene family)
- REEP5 (receptor accessory protein 5)
- RELB (RELB proto-oncogene, NF-kB subunit)
- SLC25A13 (solute carrier family 25 member 13)
- TLCD3A (TLC domain containing 3A)
- ZNF586 (zinc finger protein 586)
- ZWILCH (zwilch kinetochore protein)

Down-regulated or lower (40):
ABCF1, ALDH6A1, APAF1, ARHGAP25, ARL6IP4, ARMC9, ATP2A3, ATP8B4, ATRX, BAHD1, BAZ2A, CASP3, CBS, CDC14A, CETN3, CLPP, COL4A6, CRB1, CYP1A1, DAXX, DCAF8, DPP6, DSP, EGFR, ELK4,
FAM234B, FERMT2, FKBP4, GZMK, HAMP, HHLA1, HLA-DOA, HRH3, LOC644450, NPRL3, OXCT1, PSMG1, STAT5B, TP53BP2, ZNF91
